Gene set: BF-49-IA57_0.01uM
Species: Homo sapiens
Database: Harmonizome dataset NIBR DRUG-seq U2OS MoA Box Gene Expression Profiles
Description: Dose=0.01uM, N-Hydroxyphthalimide, Ribonucleoside-Diphosphate Reductase Inhibitors targeting RRM1, GABRA1, RRM2 (Novartis, 10665)
Link: https://pubchem.ncbi.nlm.nih.gov/compound/10665
Set type: drug perturbation
Association: gene-drug perturbation associations by differential expression of gene following drug perturbation
Measurement: gene expression by RNA-seq

Increased expression (1):
- DISP3 (dispatched RND transporter family member 3)
